# BRD-K47984776

Organism: Homo sapiens
Source: Harmonizome dataset LINCS L1000 CMAP Chemical Perturbation Consensus Signatures
Set type: small molecule perturbation
Association: gene-small molecule associations by differential expression of gene following small molecule perturbation
Measurement: gene expression by L1000 assay

Increased expression (220):
IL36RN, CPB2, ATP6V0B, ABCG5, CDO1, GLT8D2, C4BPB, SERPINA10, CEPT1, NUP93, TMUB2, F2, HSPBAP1, LAPTM4A, FER, HAL, APOA1, MAB21L2, MDH1, SEMA4G, DSG2, NOD2, CDK5R1, MMD, AOPEP,
AKAP11, NAALAD2, LGALS4, PLA2G2A, TTR, GFOD1, TSHZ2, AMBP, ACVR1B, PREP, CDKN1A, NRBP1, TGM1, ATXN3, GAS2, B4GAT1, PCK1, PBK, MAGEL2, GREB1L, KCTD9, CES1, AGXT, SERPIND1, ITIH2,
MAD2L1BP, OCRL, MROH7, APOC3, PCBD1, FGL1, WSB2, F5, SERPINA5, GNAI2, PCSK6, SPRR2B, CDSN, REEP1, AADAC, ANG, VAMP7, OAZ1, VTN, TM2D3, DCLRE1C, SERPINC1, SCN5A, SCN3B, ZDHHC13,
PLPPR4, HOXD3, ASGR1, CCDC69, SKA1, LCE2B, VCPKMT, CRCT1, ABHD3, CAMKV, SLC38A4, ABAT, LYPD3, PLD2, LGALSL, SLC22A7, CCDC92, F11, LUC7L2, PRPH, MAP3K3, MTX2, CRLF3, COX5B, RNF5,
C2orf72, APOB, GLB1, ABHD4, RBFOX1, CPN1, RPS15, PIEZO2, GET3, H2AC6, GFRA2, FABP1, NKX3-1, NEFM, TUBA8, CETN3, TENM3, RPS6KB2, RIMS3, PLP1, CD180, UBE2N, ARPC3, FGF21, PDZD2,
ELOVL4, CRYBG3, RPS27L, CIRBP, COPS5, ZNF706, GUCA1A, HPSE, SHOC2, TAPT1, FILIP1L, SERF2, NOX5, OASL, SERINC5, DMXL1, RPL15, ZC2HC1A, NKX6-1, MTERF3, KIF5C, MON1B, CFAP20, TIMM23, HACD2,
ISCU, SNAP23, CERS6, APOH, LHX6, DMAC2L, PDGFB, SST, MFAP4, APOA2, DCHS1, PEG10, EPYC, OTC, EXOSC8, AHSG, TOP6BL, SEC23A, PAK2, CAB39, TPP2, NAGK, PEG3, MIA3, ALDH6A1,
ABCA6, POLR2K, PIGN, NEK7, KNG1, MEP1A, AACS, SORBS1, MLH1, UGT2B4, COL2A1, TSPAN8, TAF6L, EAPP, UFM1, TTC1, TOM1L2, MPHOSPH10, HSD17B1, IL36A, SLC35F6, DICER1, CHMP6, TIMM17B, F3,
MRPS31, PEX2, COX6C, AP4S1, DNPEP, VPS13B, IL6ST, FAT4, FXYD7, PJA1, IGFLR1, EMC2, GATA4, AASS, GLP2R, BEST1, IKZF5, NNAT, RAP1A, SNRPB2

Decreased expression (252):
TAS2R4, LDHB, EIF2D, ANKRD6, ZNF702P, SCN4A, WRNIP1, ZNF549, GPATCH2L, RGSL1, PPFIA4, DEXI, LRRC37A4P, LDOC1, TRAPPC9, PSG9, ZHX3, ZNF93, TACR1, CXCL5, GRIA4, H2AX, ZNF43, AZU1, FAM120C,
ALOX5AP, GABRA6, ESR1, RASGRP1, DNAI4, KEAP1, ZNF74, INSRR, KCTD14, GUCY2F, GFI1B, ZNF507, MCM6, GTPBP10, CST7, RNASE2, PLCH1, OLIG2, RAB36, ANXA1, GNAT3, KLRB1, GGT1, SPTA1, CDCP1,
MTNR1A, S100A8, APBA2, WWOX, GRAMD4, QTRT1, CSF3R, STAU1, ADCY10, LIM2, MROH9, LRP5L, SRRM2, BCR, S100A6, ARHGEF7, GPR6, GCLM, MPL, MRM3, NBPF10, UNKL, GTF2I, PLA2R1, CDR1,
RFX7, TOR3A, CSF2RB, RAB27A, KCNJ16, GGTLC1, REN, ETV3, RYR3, TAF1, CFAP43, EPB41, TNFRSF25, PHB2, CFAP45, JHY, TNP2, B3GALT5, CD247, G6PC2, TAS2R9, IL2RB, DPM3, MOS, IFNA16,
TCL6, TAF5L, CYP24A1, TAAR2, PIK3R1, TRIM58, ADAMTS7, HMBS, B4GALT5, S100A11, GRIA2, PDE4A, RHCE, ANKMY1, UCP1, ACVR2B, URB1, RUNX1, TNFRSF1A, EIF4ENIF1, XIAP, GDF3, E4F1, PDE6B, CSF1,
CES3, IL4R, GATA1, GALNT7, QSOX1, ACADVL, DNAAF5, PIGQ, UBE2L3, ZNF675, CXCL1, PRKCSH, EMC1, GYPA, H1-6, PLPP3, POMT1, LNPEP, ADARB1, DDAH1, TLE2, LRRN2, ST7, RUNX2, OR2B6,
CTSG, DNAH9, ARHGAP22, SLC14A1, CYP2A6, ENTREP1, ZNF280B, MMP7, FOXE3, TBX4, IL33, DGCR5, NEK11, ZNF695, ZNF257, OGFRL1, PLAA, MRPS14, RNASE3, CEBPD, LPCAT1, KCND3, NPRL3, WSCD1, SCARF1,
CHST2, MUC1, MET, ANKRD34C, ZNF254, POU2F3, MPO, ERMAP, TSGA10, CXCL3, IFNA8, GPRC5D, GLB1L2, CCDC33, NSUN5, PPP4R2, ECI1, SLC16A4, TAS2R3, ST8SIA3, ADORA1, ZNF253, CLCA3P, HOMER3, ZNF34,
PRR14, SLC2A1, TMEM51, CYP26A1, NMT1, GATAD2A, MTCL1, EMSY, MGAT4C, CCDC82, GP6, NUFIP1, CDH3, SLC6A6, CCL15, RBL2, MMP8, PRLR, DNAJC11, ARHGAP26, SAMM50, PSG6, SMG7, TTC28, CHIA,
AKT2, ZNF174, GPR132, NUP210, ERN1, MNDA, C3orf36, GRIN2B, OBSL1, RPS28, SALL1, MGRN1, CCL5, PODXL, PUF60, IFNA7, FAM117A, KRT32, LTF, DESI1, CD7, FOXN2, GRIA3, NMBR, TMEM158,
EPS8L1, FAM90A1
